CPC006 A673 6H-salermide-120.0
Homo sapiens, Enrichr library LINCS L1000 Chem Pert

Set type: genes differentially expressed after treatment with a drug or compound
Resource: https://clue.io/

Up-regulated or higher (123):
DUSP10, CDC14B, PCDH7, EIF4EBP2, COQ8A, ADCY2, HIGD2A, ASRGL1, CACYBP, ABHD5, ARID4B, ZSCAN12, DOP1A, EIF1AX, RRAGA, CACNG4, INF2, CPNE3, GABBR2, CREBBP, NPM1, MMP1, ZPBP, EP400, DLEC1,
CHRDL1, JPT2, OR2B2, GJB3, CHD8, C2CD5, PAX8, NAXD, CACNG5, GRID2, MVB12B, GLP2R, ING1, AP2S1, HDC, CDH2, CA14, CBX4, COPZ2, FGA, TBC1D13, FBXL12, CCHCR1, IGHM, CUL5,
GK2, BATF, CA12, DBP, ITPR1, ARID3B, DHX38, REG1CP, AK2, ASB4, ZNHIT3, CCL25, FUT3, GYPA, CCND1, CMPK1, EPOR, UBQLN2, NMT1, EZH1, DUSP5, KBTBD2, CD44, ASMT, NOTCH1,
FOXF1, CBFA2T2, ZNF79, C5, EHD2, DHTKD1, ZRSR2, CDC42, MNAT1, MELK, SMNDC1, DSG2, ADH5, UTP14A, GPR107, ASGR1, STXBP1, DGCR11, HOMER2, PKP3, MARCKS, TRIM13, IGFBP1, CD3G, ATP2B3,
SEC61A2, CSNK2A1, HNF4G, NUP93, PPCDC, DNAAF2, CYLD, OXA1L, CCDC22, CEP76, ABCC2, ARHGAP28, CD4, ZNF787, GZMA, SNTB2, DDX19A, GYS1, ASPN, SORBS3, REEP5, HIGD1B, QTGAL

Down-regulated or lower (48):
ABCC5, ABCG1, ABHD2, ADA, AGRN, APPBP2, AQP7, ATP5MJ, ATP6V0A2, B4GALT7, BCKDHB, BMAL1, BNC2, CAMSAP2, CASP3, CD24, CD3E, CDC16, CDC42EP4, CDKN2A, CHP2, COG7, COL18A1, COL4A3, COMMD8,
CPNE6, CTSD, DCAF7, DKK3, DOC2B, EGFR, FLJ11292, GABPB1, HMOX1, HOXD10, KIF22, LHX2, MBD3, NR0B1, PLEKHH3, PPWD1, PRUNE1, PTK2, SEC63, SERPINA6, SLF2, TALDO1, TANC2
